# CRCGN013_HEPG2_24H:B24

Organism: Homo sapiens
Source: Harmonizome dataset Carcinogenome Chemical Perturbation Carcinogenicity Signatures
Set type: small molecule perturbation
Association: gene-small molecule perturbation associations by differential expression of gene following small molecule perturbation
Measurement: gene expression by L1000 assay

caffeine 1.26 um perturbation at 24 h in HEPG2 (Carcinogenome)

Increased expression (25):
ADGRE5, ANO1, GPER1, SOCS2, ZNF589, CXCL2, LCN2, GNAI1, INPP4B, C2CD2, E2F2, ABCC5, UBQLN2, HLA-DRA, CHN1, RRAGA, TXNL4B, PEX11A, FPGS, NUDT9, DDX42, CEMIP2, MOK, RUNDC3B, PLSCR1

Decreased expression (26):
- PCNA (proliferating cell nuclear antigen)
- GTPBP8 (GTP binding protein 8)
- KDM3A (lysine demethylase 3A)
- PKIG (cAMP-dependent protein kinase inhibitor gamma)
- ST6GALNAC2 (ST6 N-acetylgalactosaminide alpha-2,6-sialyltransferase 2)
- TARBP1 (tRNA guanosine 2 -O-methyltransferase TARBP1)
- THAP11 (THAP domain containing 11)
- DNAJA3 (DnaJ heat shock protein family (Hsp40) member A3)
- SLC35F2 (solute carrier family 35 member F2)
- C2CD5 (C2 calcium dependent domain containing 5)
- VDAC1 (voltage dependent anion channel 1)
- OXA1L (OXA1L mitochondrial inner membrane insertase)
- CDKN1B (cyclin dependent kinase inhibitor 1B)
- COG4 (component of oligomeric golgi complex 4)
- CDC20 (cell division cycle 20)
- CASP7 (caspase 7)
- ILK (integrin linked kinase)
- HERPUD1 (homocysteine inducible ER protein with ubiquitin like domain 1)
- SEMA4A (semaphorin 4A)
- TLCD3A (TLC domain containing 3A)
- CCNB2 (cyclin B2)
- TXNDC9 (thioredoxin domain containing 9)
- MAPK13 (mitogen-activated protein kinase 13)
- GNAS (GNAS complex locus)
- CNKSR1 (connector enhancer of kinase suppressor of Ras 1)
- PSMD9 (proteasome 26S subunit, non-ATPase 9)
